SOX11_DEPLETION_GDS4801_326_human_Z138 mantle cell lymphoma (MCL) cells
Homo sapiens, Harmonizome dataset GEO Signatures of Differentially Expressed Genes for Gene Perturbations

Study: GDS4801
Link: http://www.ncbi.nlm.nih.gov/geo/query/acc.cgi?acc=GDS4801
Set type: gene perturbation
Association: gene-gene associations by differential expression of gene A following perturbation of gene B
Measurement: gene expression by microarray

Increased expression (198):
CRKL, BCDIN3D, COL23A1, ACTR3B, FMR1NB, PKN1, MAP4K2, NEU1, MST1L, DDX23, ASB6, PDCD11, PXT1, CHRM3-AS2, ACER1, SNRPD1, RBM33, SOD2, ALPP, APP, ZNF717, SMAP2, CH25H, LINC01242, MAGEA11,
DIDO1, WDR45, RASSF2, POU6F2-AS2, NECAB1, MYL10, LOC401052, LOC100130987, KIAA0408, SMARCD1, HSPC081, SRPX, RNF25, LOC157503, P2RY14, PFKP, NDUFAF2, INHBB, OARD1, IGLV1-40, FREM2, TCF24, FEZF2, LINC02603, NKX2-2,
PPIL2, TPTE2P2, MAGI2-AS2, ASB15, MRPS18B, ZDBF2, CPNE5, PPP2R2B, LOC101928211, LOC286058, HCG18, PAIP2B, SHMT1, SUN3, KRT82, EPN2-IT1, LOC286087, ORMDL2, KIR3DL1, JMY, ATP8B4, LOC653602, IL17A, OSR1, IPO5P1,
GIP, TAS1R2, ANAPC16, PKDREJ, DYNC1H1, GNLY, LRIG3, SNRNP40, SIAH1, XRCC4, VGF, NUDT6, GUSBP3, TAFA2, FOXD4, COQ3, CLEC18A, MATN3, LOC101927314, TAAR1, ASB9, LCMT1, LINC00221, PRKY, DKFZP586I1420,
LOC645261, AUH, DAOA-AS1, UBL4B, NR2C1, MAPKAPK2, TLR8-AS1, CD84, DDX54, OR7A10, LINC01101, KIF14, FAM66D, UGDH, MAMDC2-AS1, LOC285857, LGALS4, FBXL2, AARS2, LOC100129648, ERC2, SLC36A4, PRF1, CYP2U1, IER5,
GAPDHP62, FSCB, NR2F6, CCDC152, RAB40C, VAMP4, RALGPS1, PRELID3B, HHIP, ZFYVE9, BTBD3, LINC00619, BHLHE22, NPVF, LIPT1, MCHR2, LINC01111, PI4KB, CCL27, PKHD1L1, TGM3, FAM168B, LOC101929312, CXCR2, FAM234A,
SERPINI1, GARS1, PRLH, SDAD1, CCDC26, ZNF260, ODAD1, SORCS3, KANSL2, TRIM59, BOD1, PPP1R36, DFFA, AKR1C3, LY6G6E, ZFP30, ZBED4, LOC101928324, FAM151A, ARIH2, DOK5, LOC152274, PARP6, KIF11, UCA1,
TBXAS1, GSS, SFTA3, LINC01220, ARSL, BSCL2, DUSP3, CDC14C, ZKSCAN5, CNTN6, VRTN, ARPP19, CHRM2, SLC25A19, ATP7A, SEC31A, DMBX1, CCDC112, METTL21EP, THEM5, TUSC8, SLC10A1, APTX

Decreased expression (277):
AACSP1, ABCB11, ABCC6P1, ABCG4, ABHD11, ACO2, ACOT11, ACTB, ADAM2, ADGRB2, ADGRF2P, ADIPOR2, AFAP1L1, AFP, AHR, AKR1C4, ALG8, ALPG, ANKRD1, AP3B2, ARHGAP19, ARHGEF5, ARHGEF7-AS2, ARHGEF9, ATP12A,
ATP2B1-AS1, B3GAT2, BATF3, BTN3A1, BUB1B, C4orf54, CA5A, CARNMT1-AS1, CCDC178, CCDC66, CCDST, CD177, CD24, CDC42EP5, CENPF, CENPK, CERCAM, CERK, CFAP57, CHURC1, CLC, CNGA1, CNTN3, COL6A5, CRISPLD1,
CRLF1, CRYBB1, CRYBB2, CSNK1A1P1, CTTNBP2, CUL2, DHX8, DKFZP564C152, DKFZP586B0319, DKK4, DNAJC27-AS1, DPH5, DPY19L3, DTHD1, DYRK4, EGOT, ELAPOR2, ELF2, ELMOD1, ERICH3-AS1, ERICH5, ERVH-6, ESYT1, EXOC3L2, FAM90A1,
FBXL4, FGF14-IT1, FGF9, FLJ90680, FOXD2, GABPB1-IT1, GABRE, GABRP, GABRR1, GALNT11, GALNT6, GFUS, GJB4, GLRA1, GOSR2, GYPE, H4C2, HACD2, HARS2, HCG26, HEATR4, HMGN2P46, HORMAD2, HPD, HTRA1,
IFT70B, IGFBP2, IGFBP7-AS1, IGFBPL1, IGKV1D-8, IL12A-AS1, IL12RB2, IL7, IRF1, IRX3, ISLR2, ITGB6, JMJD7, JPT1, KCNJ5-AS1, KHDRBS3, KIAA1755, KIF12, KIF3B, KL, KLF11, KLHDC4, KRTAP4-2, KTN1, LAIR2,
LAMC1, LCOR, LECT2, LINC00092, LINC00311, LINC00463, LINC00550, LINC00654, LINC00939, LINC00955, LINC01096, LINC01214, LINC01393, LINC01492, LINC02912, LOC100131508, LOC100131756, LOC100132167, LOC100288656, LOC100288721, LOC101060553, LOC101926996, LOC101927066, LOC101927359, LOC101927495,
LOC101927934, LOC101928386, LOC101929486, LOC101929631, LOC101929657, LOC102659288, LOC146513, LOC151657, LOC283214, LOC283516, LOC283737, LOC389332, LOC440704, LOC441086, LOC642620, LOC645984, LOC727916, LRRC3B, LRRC77P, LRRTM1, MAK16, MAMDC2, MAP10, MCF2L2, MEP1B,
MEX3C, MICAL2, MMP1, MOBP, MOGAT2, MPI, MPZL1, MTHFD1, MTMR6, MUC2, MUCL1, MYH1, NAA38, NALF1-IT1, NAP1L3, NASP, NEUROG1, NFKBIE, OBP2B, OCA2, OCR1, OR10C1, OS9, PCDHA3, PDP2,
PIGS, PIK3IP1, PLA2G10, PLAC4, PLPP4, PON3, POTEKP, POU5F2, PRNT, PTGER1, PTPN20, PTPN9, RAB40AL, RABEP2, RBM27, RELN, REV1, RNF39, RPPH1, S100PBP, SAMMSON, SARNP, SBF2-AS1, SCGB1A1, SCNN1D,
SCUBE1, SIRPB2, SLC8A2, SMAP1, SNORD89, SP6, SPATA25, SPATA31D1, SPATA31F1, SPATA31H1, SPRR2B, SSRP1, STRIP1, SUGT1, SUMO1, SYNPO2L, TEX26-AS1, TIFAB, TKT, TLDC2, TMEM26, TOP3A, TPSD1, TRABD2A, TRAF3IP2-AS1,
TRBV24-1, TRIM58, TRO, TRPC2, TTPA, TTPAL, UROD, USP21, VIP, VLDLR, WDR11, WDR86-AS1, WNT1, YJU2B, ZBED11, ZBTB40, ZCCHC2, ZDHHC6, ZNF213, ZNF350, ZNF506, ZNF542P, ZNF560, ZNF667, ZNF883,
ZNRF2P1, ZSWIM2
